Organism: Homo sapiens
Source: Enrichr library LINCS L1000 Chem Pert
Set type: genes differentially expressed after treatment with a drug or compound
Resource: https://clue.io/

Up-regulated or higher (17):
ALG8, APOC4, ARHGAP35, ASAH1, CACNG5, CCR9, CENPS, GOLGA1, GORASP2, HEATR1, HLTF, HNF4A, KCNK10, KCNMA1, MTERF3, SMNDC1, VPS26C

Down-regulated or lower (29):
AKR1C3 BMAL1 C19orf53 C2 C2CD2 CAPN1 CLUL1 CNGB1 COPS7B DCTN1 DLK2 EGFR FBXL6 FKBP1A HLA-DRA HPCAL1 IFNA14 IGF2R MELK MYCBP2 NTRK2 PFKL PHGDH PIK3C2B RNMT
TES ZNF783 ZNHIT2 ZNHIT6

Gene set: CPC014 A375 6H-ei-228-10.0
